GSE143406 1 V 0 CARFILZOMIB HUMAN
Homo sapiens, Enrichr library RummaGEO DrugPerturbations 2025

Study: GSE143406
Set type: genes differentially expressed after treatment with a drug or compound
Resource: https://rummageo.com/

Up-regulated or higher (1021):
AAK1, ABCB6, ABCB8, ABCC5, ABCD4, ABHD2, ABHD3, ABHD4, ACADVL, ACOT13, ACOX1, ACTR1A, ACVR1, ACVR1C, ADAM17, ADAM9, ADGRF3, ADM, ADM2, ADRB2, AFF1, AGBL3, AHSA1, AIFM2, AIM2,
AKAP13, AKAP8L, AKIRIN2, AKR1B15, AKR1C3, AKT1S1, ALAS1, ALDH3B2, ALKBH6, ALS2, AMPD3, ANAPC7, ANGPTL2, ANKRA2, ANKRD23, ANKRD39, ANXA1, ANXA10, ANXA2, ANXA5, ANXA7, AP2B1, AP3S2, AP4B1, AP5Z1,
APOBEC3B, APOH, APOL1, APOL2, APOL6, APTX, AQP3, ARAP3, AREG, ARFGEF3, ARHGAP9, ARHGEF40, ARID5B, ARL17B, ARL8A, ARMH3, ASB8, ASH1L, ASIC3, ASIC5, ASNS, ATF3, ATF5, ATF6, ATG4A,
ATOX1, ATP10D, ATP2B4, ATP5MG, ATP6V0A1, ATP6V0E1, ATP6V1B2, ATP6V1D, ATP6V1H, ATP8B3, ATXN1L, B3GNT5, B4GALNT1, BABAM1, BAG3, BAHD1, BAZ2A, BBS4, BCAN, BCAR3, BCL2L13, BCL6, BICD1, BIN1, BIRC6,
BLMH, BLOC1S2, BLVRB, BNIP1, BRD2, BRD8, BRF2, BRIP1, BRPF3, BSCL2, BSDC1, BST2, BTG2, BTN2A2, BTN3A1, BTRC, C11orf86, C3AR1, C3orf52, CAB39L, CADPS2, CALCOCO1, CALCOCO2, CALHM5, CAMK2G,
CARD8, CASP10, CASP4, CASP7, CASTOR2, CATSPER2, CBR3, CC2D1B, CCDC134, CCDC150, CCDC159, CCDC17, CCDC174, CCDC32, CCDC77, CCDC88B, CCDC93, CCL25, CCL3, CCL3L1, CCL4, CCNG2, CCNK, CD44, CD53,
CDH9, CDK12, CDKAL1, CDKN2B, CDPF1, CDS2, CEMIP2, CENPN, CENPO, CEP126, CEP170B, CFAP119, CFAP47, CFAP70, CHAC1, CHD6, CHD8, CHIC2, CHORDC1, CHPF2, CIMAP2, CKAP2L, CKS1B, CLASP1, CLCF1,
CLCN6, CLEC1B, CLIC2, CLIP4, CLK3, CLN8, CLPB, CLTB, CLTC, CLU, CNOT4, CNPY4, COL17A1, COL24A1, COL4A5, COL5A2, COMMD9, COPS5, CORO6, COX19, COXFA4, CREB3L4, CRLF2, CRY2, CRYBG1,
CSDE1, CSRNP1, CTNNA1, CTNNAL1, CTNNB1, CTSD, CTTNBP2NL, CUL7, CWC25, CXCL8, CXCR6, CXorf58, CYB561D2, CYB5R1, CYP19A1, CYP2R1, CYTH2, DAZAP2, DCAF8, DCTN2, DCTN3, DCTN4, DCUN1D3, DDIT3, DDIT4,
DDX47, DEDD2, DENND5A, DGKG, DHDDS, DIO2, DLGAP3, DNAJA1, DNAJB1, DNAJB2, DNAJB6, DNAJC18, DNAJC7, DNAJC8, DNM1, DNMBP, DOK1, DOLPP1, DPP3, DPYSL3, DRC4, DRC9, DST, DUSP10, DUSP12,
DUSP13A, DUSP16, DUSP8, DYNC1H1, DYNC1I1, DYNLL2, DYNLT4, E2F6, EAF1, ECM1, ECPAS, EFCAB12, EGF, EGFL7, EID3, EIF1, ELAVL2, ELL, ELMOD3, EMC3, EMP1, ENO2, ENSA, ENTPD4, EPAS1,
EPDR1, EPG5, ERN1, ETV5, EXOC6B, EXOC7, EXOSC1, EXT2, EZH1, F13B, FADS6, FAF2, FAM117A, FAM219A, FAM229A, FAM241B, FAM32A, FAM53C, FASN, FASTKD5, FBF1, FBXO30, FCHSD1, FDFT1, FERMT3,
FIBCD1, FILIP1L, FKBPL, FLYWCH1, FN1, FOS, FOSL1, FOXO4, FRRS1, FTH1, FTL, FUT1, FXR1, GAB2, GABARAPL1, GABRA2, GADD45A, GAPDH, GARRE1, GARS1, GATAD2B, GBE1, GBP2, GBP6, GCNT2,
GCSAM, GDE1, GDPD4, GHITM, GLG1, GLRX, GNS, GOLGA2, GOLGA8Q, GOLGB1, GOSR2, GPAT3, GPATCH1, GPATCH2L, GPATCH3, GPNMB, GPR107, GPR18, GPR37L1, GPR75, GPRC5A, GRB2, GRHL1, GRIA3, GSR,
GTF2B, GTPBP2, GZMB, H2BC11, HARS1, HAUS8, HBP1, HECTD4, HELB, HERC1, HERC2, HEXIM1, HFE, HGS, HIF1AN, HINT1, HIPK2, HIVEP2, HLA-DQA1, HMBOX1, HMOX1, HOXA1, HSCB, HSD17B4, HSP90AA1,
HSP90AB1, HSPA1A, HSPA1B, HSPA2, HSPA6, HSPA8, HSPE1, HSPH1, HTATIP2, HTR7, HTRA3, HUWE1, ID1, ID3, IFI27L2, IFI44, IFIH1, IFIT2, IFIT3, IFT52, IFT54, IGBP1, IGF2R, IGHMBP2, IL10RA,
IL15, IL17F, IL18, IL1A, ILRUN, INHBE, INO80B, INSIG1, INTS4, IP6K2, IQGAP1, IQSEC3, IRAG2, IRAK2, ISCU, ISG20, IST1, ITGA5, ITGB1BP2, ITPKC, JUN, KAT7, KATNAL1, KBTBD4, KCMF1,
KCNE5, KCNK2, KCNK7, KCTD10, KCTD21, KDM2A, KDM3A, KDM6A, KDM6B, KHDC4, KHNYN, KIAA0232, KIAA0319, KIAA0513, KIAA1191, KIAA1217, KIF13B, KIF1B, KIF4A, KIZ, KLC4, KLF6, KLHL2, KLHL21, KLHL3,
KMT2A, KMT2C, KMT2D, KPNA6, KRABD4, KRT18, KRTAP11-1, KSR1, LAPTM4A, LASP1, LDLR, LGALS8, LGALS9C, LGMN, LHFPL2, LIN37, LIN52, LIPH, LITAF, LMNA, LMNTD1, LMTK2, LOC112694756, LPIN1, LPL,
LRRC19, LRRC37B, LRRC8E, LRRFIP2, LTA, LURAP1L, LZTS3, MACF1, MACO1, MAFF, MAFG, MAN2B1, MAP1LC3B, MAP1LC3B2, MAP2K1, MAP2K3, MAP3K14, MAP3K8, MAPK10, MAPRE2, MAPRE3, MARF1, MBNL2, MED31, MED8,
METAP2, METTL16, METTL3, MFGE8, MFSD11, MICA, MICALL2, MICU1, MIDN, MKRN1, MKRN2, MLLT11, MMP13, MNMIP1, MOAP1, MON1B, MPZ, MPZL1, MRFAP1, MRNIP, MRO, MRPL40, MRPL45, MSN, MSRB1,
MSX1, MTERF4, MTMR11, MTX1, MUC13, MUC19, MVP, MXD1, MYCBP2, MYL6, MYL6B, MYO15B, MYO18B, MYO5B, NABP1, NAT8, NBAS, NBPF1, NBPF10, NBPF11, NBPF12, NBPF14, NDRG1, NDUFA6, NDUFB8,
NECAB3, NECAP1, NF1, NFE2L1, NFE2L2, NFKB2, NFKBIA, NFKBIZ, NGFR, NIBAN1, NIPAL3, NIT2, NLRP1, NLRP7, NOTCH2, NPAS1, NPC1, NPEPPS, NPHP3, NPIPB2, NPLOC4, NQO1, NQO2, NR4A2, NRDE2,
NSF, NSFL1C, NSMCE3, NUAK2, NUMB, NUP153, NUP205, NXF1, OASL, OAZ1, OAZ2, OFD1, OGFOD1, OMP, OPTN, OR11A1, OR2T7, OR4C6, OR4D9, OS9, OSBPL2, OSBPL7, OSER1, OSGIN1, OTUD1,
OTUD3, OTUD7B, P4HA2, PABIR3, PALLD, PANX2, PARM1, PARP14, PARP4, PBXIP1, PCDH9, PCDHA6, PCDHB10, PCYT1A, PDE8A, PDZD11, PDZD7, PEA15, PELI3, PELO, PEX19, PEX6, PFDN1, PFDN5, PGK1,
PHACTR3, PHC1, PHF1, PHF21A, PHLDA1, PHLDB1, PHOX2A, PI4K2A, PILRB, PIP5K1A, PIR, PITHD1, PKM, PLCB4, PLEK, PLEKHB2, PLEKHM1, PLEKHM3, PLEKHO1, PLEKHO2, PLIN3, PLIN4, PLOD2, PLPPR3, PMCH,
PNKD, PNRC1, POC5, POGZ, POLR1B, POLR2C, POLR3C, POMP, POMT2, PPFIA2, PPP1R12B, PPP1R15A, PPP2R5B, PPP4R1, PRDM2, PRDM4, PRDX1, PRDX5, PRMT2, PRNP, PROCR, PRPS1L1, PRXL2C, PSENEN, PSG4,
PSMA1, PSMA5, PSMA6, PSMA7, PSMB1, PSMB2, PSMB3, PSMB4, PSMB5, PSMB6, PSMB7, PSMC1, PSMC2, PSMC3, PSMC4, PSMC5, PSMC6, PSMD1, PSMD11, PSMD13, PSMD14, PSMD2, PSMD3, PSMD4, PSMD6,
PSMD8, PSME4, PSPN, PTGES2, PTPRJ, PYDC1, QTGAL, RAB2B, RAB39B, RAB3B, RAB5B, RAB5IF, RABGAP1, RADIL, RANBP10, RBM22, RBM33, RBM4, RBM4B, RBM5, RBSN, RCAN1, RDH10, RDH11, RELB,
RELT, REXO2, RFFL, RGS1, RGS2, RHBDD3, RHBDF1, RHOB, RNASE3, RNASEL, RND1, RNF10, RNF181, RNF19B, RNF213, RNF223, ROM1, RPRD2, RPS6KC1, RRM1, RRM2, RTN3, RTN4, RTN4RL2, RTTN,
RUNDC1, S1PR1, SAMD4B, SART3, SASH1, SBF2, SCN3A, SCPEP1, SCT, SDF2, SDHAF2, SEC24B, SELENOK, SEM1, SEMA6A, SERAC1, SERPINB8, SERTAD1, SESN2, SETD5, SFTPA2, SFXN5, SGK1, SH2D1A, SH3RF2,
SHANK3, SHC1, SHF, SHOX2, SIRT2, SKP1, SLC10A7, SLC25A15, SLC25A51, SLC26A11, SLC2A14, SLC2A3, SLC37A3, SLC38A1, SLC3A2, SLC46A3, SLC48A1, SLC4A1AP, SLC4A4, SLC51A, SLC6A9, SLC7A11, SLC9A9, SLC9D1, SLCO5A1,
SLFN12, SMARCA2, SMARCD1, SMCR8, SMIM35, SMOX, SMURF2, SNIP1, SNRPD3, SNW1, SNX1, SNX11, SNX9, SOCS3, SOD1, SORBS1, SPATA13, SPATS2, SPNS1, SPRR2D, SQOR, SQSTM1, SRCIN1, SRGN, SRP14,
SRSF5, SRXN1, SSBP3, SSX1, SSX3, SSX4, ST13, STAG3, STAT2, STAT4, STBD1, STK40, STON2, STX11, STX1A, STX3, STX4, STX6, SUMO2, SUPT6H, SUPT7L, SV2B, SYNE2, SYNGR1, SYNJ1,
SYNRG, SYS1, SYT12, SYT2, SZT2, TAGLN, TALDO1, TBC1D17, TBC1D3B, TBCA, TBCE, TCF7, TCTA, TDRKH, TEAD3, TENT5A, TEP1, TERF2IP, TESK1, TEX14, TEX19, TFDP2, TFE3, TFG, TGOLN2,
THG1L, TIRAP, TLR6, TM2D2, TMBIM1, TMBIM6, TMEM115, TMEM140, TMEM150B, TMEM151B, TMEM161A, TMEM205, TMEM208, TMEM255A, TMEM37, TMEM59, TMEM62, TMEM63B, TMT1A, TMTC1, TNFRSF10A, TNFRSF10D, TNFRSF1A, TNFSF13B, TNFSF18,
TNKS, TNRC6A, TNRC6B, TOB1, TOX4, TP53BP1, TPGS2, TPM3, TPSG1, TPST1, TRAFD1, TRANK1, TRAPPC3, TRIB1, TRIM38, TRIM68, TRIM69, TRIP12, TRMT2B, TSC1, TSC22D1, TSC22D2, TSC22D3, TSPAN9, TSSK3,
TTBK2, TTC1, TTC22, TTC39A, TUBA1C, TUBB2A, TUBB4A, TUBB4B, TUFT1, TVP23C-CDRT4, TXNRD1, UBAP1, UBB, UBC, UBE2H, UBE2L3, UBE2R2, UBE4B, UBFD1, UBQLN2, UBR2, UBR3, UBR4, UFD1, ULK1,
UNC45A, UNKL, UPP1, USP30, USP32, USP35, USP47, USP5, USP6, USP9X, VASP, VCP, VDAC3, VEGFA, VEZT, VIPAS39, VMP1, VRK3, VSIG2, VWA7, WASF2, WBP11, WBP4, WDR19, WDR20,
WDR26, WDR47, WDR53, WDR5B, WDR83OS, WHAMM, WIPF1, WWTR1, XRCC6, YIPF1, YPEL5, YWHAG, ZBP1, ZBTB43, ZBTB49, ZBTB5, ZBTB7B, ZCCHC17, ZCCHC8, ZEB2, ZFAND2A, ZFAND3, ZFAND5, ZFP36L1, ZFP36L2,
ZFYVE1, ZMAT2, ZNF189, ZNF226, ZNF235, ZNF3, ZNF329, ZNF382, ZNF394, ZNF436, ZNF503, ZNF621, ZNF69, ZNF750, ZNF771, ZNF774, ZNF823, ZNF830, ZRSR2, ZSCAN26, ZSWIM6

Down-regulated or lower (465):
ADGRA2, KAT14, SLC5A6, SHMT1, PSMB9, DMAC1, CDR2L, PTPN6, CTCF, EGR1, TRIM25, SLITRK5, CLPTM1L, FLII, CAMKK2, BMP8B, AGPAT3, DTD1, ZNF318, CCND1, OAS2, MIURF, UBE2QL1, NHEJ1, GALNT18,
DUSP7, HSD11B2, CBFA2T3, ZNF827, ALAD, SLC35E2B, GJB2, EIF2B1, RNF144A, SMYD3, TIMMDC1, GMPPB, CGREF1, MTFMT, PPP1R16B, LRRK1, SPRY1, PGM1, ADORA2B, PRKX, UBE2G2, BHLHA15, SLC25A37, SPG21, KANK1,
KLF13, FBXO17, APOBEC3C, MYH10, TYMS, PAPSS1, GRIK4, PIP4K2B, CHKA, PPARGC1B, ACBD6, SEC14L3, SRSF2, GLOD4, TMEM185B, GART, NUDT19, AURKA, ENTR1, STEAP3, CWF19L1, UHRF1, BPHL, MCRIP2, HILPDA,
HIP1, SLC35E1, RAN, IFI30, EBNA1BP2, STMN3, PNPO, XYLT1, MRPL48, R3HDM2, RCSD1, CISD3, ERLIN1, NRF1, ICMT, MARCKSL1, STAT5B, ALDH5A1, GPRC5D, MRPL58, PSMG3, IL6R, KCNK6, LPCAT1, PMVK,
NLRC3, RUVBL1, RASGRP2, ANAPC1, SLC25A5, ANKRD27, AFG2B, COLGALT2, NT5DC3, PODXL, IMPA2, VDAC1, GAGE2E, DCAF7, TLCD3A, TNFRSF21, ZNF740, ABHD14A, UNC119B, SORT1, AMPD1, PGAP2, KL, CTPS1, ANKLE1,
LMNB1, DOCK8, TSEN2, TRERF1, MYB, SSTR3, EPHB1, MICAL2, ZFYVE28, PPARG, COX5A, HRH2, PCID2, YBX3, P3H3, RAB11FIP4, GNG4, KDR, SLC39A14, TMEM203, UBE2T, CMIP, DAD1, HEG1, URB1,
WDR77, ZNF275, ITGB1BP1, ADAM23, SKI, H6PD, ATIC, SORD, TRAF3IP3, EEF2K, ANKS6, SDC1, LRP5, CUTC, ALDH18A1, BIRC5, RCL1, ADSL, PDCD2L, RPL6, ATP5F1A, ALDH1B1, SUN1, BBLN, RRP1B,
TRABD2A, POLR2H, FRAT2, CFH, PCDH7, AGMAT, DGKD, JADE2, PTMA, CKAP4, PKP4, TSFM, UCK2, TRIP13, MLEC, TRIM65, PBX2, DNMT3A, GSTO2, TIMP2, DIP2C, PER2, ST3GAL5, MAT2A, UNG,
PPP1R9B, LEF1, SIDT1, RRP9, HNRNPF, ADARB1, ESM1, IFFO2, XPO5, ARIH2, KNOP1, EXOSC7, TFDP1, ATP11A, TMEM131L, UBTF, PDPR, PLCD1, COA4, AKAP1, SIAH2, ZMIZ1, VCL, DDN, GREB1,
NUAK1, FXN, MRPL40, RGS10, C8orf33, KHK, CHD1L, LTBP1, ANO9, GINS2, URB2, CHST11, HOMER2, NFATC2, GEMIN5, WDR27, PYCR3, GLDC, TMEM164, IL21R, TCEA3, MCM6, DCAF4, HDAC4, GNG7,
ATP6V1E2, EPOR, HES6, TAF4, C1QBP, TSPAN5, KLHL31, CAMK1D, MRM1, TMC8, POLR1H, CTBP1, MOCOS, KDM1A, EPN2, PHACTR4, MTHFD1, FTSJ1, N4BP1, SLFN11, PXMP2, SKIC8, TNFRSF11A, HNRNPA0, UROS,
GNAL, PMEPA1, RWDD2B, TMCC3, ST6GAL1, CCN4, SLC25A15, EPHB2, CCNB2, FOCAD, FRY, SV2A, RRS1, PACS2, PTPN9, CITED2, CDCA4, ABHD14B, PALD1, LRIG3, TBC1D2B, GSDMD, RASA3, SRD5A3, MRGBP,
LAMP5, YWHAH, NEK6, POLR1G, MAPK13, SEC23B, MTCL2, ZBED4, CHCHD4, PDE4DIP, XBP1, HDDC2, WWC3, IL16, NDRG3, AFAP1L2, HEY1, DKC1, STOX1, XPNPEP1, RMI2, H1-0, FAHD2B, JPT2, MYO1E,
PITPNM2, SIGMAR1, IRF2, TLCD1, MZB1, MVB12B, PAGR1, MNT, AIFM1, FARP1, DCTPP1, LRRC20, ARRDC2, SUPT16H, FERMT1, ANP32A, SLC9A3, UBL4A, EI24, TBL2, RTN4RL1, IRS1, ICA1, JAKMIP1, HLCS,
MLH1, LGI2, ETS2, PFKFB3, PARD3, CARS2, MTMR1, MYO1D, STEAP1B, KLRB1, ASPHD2, ELAVL1, SEPTIN8, TPCN1, ENDOD1, INAFM2, RAD51D, TGIF2, B4GAT1, TDP1, RAP1GAP2, FZD7, CD48, ABCF2-H2BK1, RFLNB,
PDCD11, CCND2, TCHP, GFY, GPATCH4, DNAJC5, SEPHS1, EIF4EBP2, ANAPC5, SAPCD2, MCIDAS, PMS2, ATP5PO, SLC17A9, COL9A2, MECR, DYNLL1, SMAD3, UNK, IRF4, GFI1, TXNL4A, CDON, HADH, RFT1,
IDH2, ANKRD33B, PDCD6, VCAN, PLD6, CIDEB, CTSF, SFXN4, SOX12, MKKS, ADGRE2, BEND3, SKAP1, HVCN1, RNF135, ACACA, VAV1, AFF3, CXXC5, GTF3A, FJX1, RGS16, TET3, GID8, AFG3L2,
PDCD7, PPM1F, PRKCA, BACE1, ABHD15, MRPL17, FDXACB1, TGFBRAP1, SH3RF3, XXYLT1, PRR15, EPOP, CDCA7L, WWC1, CFAP298, SVIL, RANBP1, HPDL, NDRG2, C1RL, CHST14, UQCC2, DHX33, DISC1, AMER1,
ACSS1, RAD51, MCM4, INTS14, ITGB5, RTL10, USP48, LRRN1, ITPRIPL1, TPCN2, RABEPK, PYGL, NAB2, TXNDC5, GRAMD4
